Organism: Homo sapiens
Source: Enrichr library LINCS L1000 Chem Pert
Set type: genes differentially expressed after treatment with a drug or compound
Resource: https://clue.io/

Up-regulated or higher (43):
- AAK1 (AP2 associated kinase 1)
- ABCA5 (ATP binding cassette subfamily A member 5)
- ABCA6 (ATP binding cassette subfamily A member 6)
- ABCB6 (ATP binding cassette subfamily B member 6 (LAN blood group))
- ADH5 (alcohol dehydrogenase 5 (class III), chi polypeptide)
- AKAP13 (A-kinase anchoring protein 13)
- ANKRA2 (ankyrin repeat family A member 2)
- APEH (acylaminoacyl-peptide hydrolase)
- AQP1 (aquaporin 1 (Colton blood group))
- ARHGEF6 (Rac/Cdc42 guanine nucleotide exchange factor 6)
- ARTN (artemin)
- ATF1 (activating transcription factor 1)
- C5 (complement C5)
- CA14 (carbonic anhydrase 14)
- CACYBP (calcyclin binding protein)
- CARMIL1 (capping protein regulator and myosin 1 linker 1)
- CCL5 (C-C motif chemokine ligand 5)
- CENPN (centromere protein N)
- CLCA2 (chloride channel accessory 2)
- CLDN7 (claudin 7)
- CNTN1 (contactin 1)
- COPZ2 (coat protein complex I subunit zeta 2)
- DBH (dopamine beta-hydroxylase)
- DPM3 (dolichyl-phosphate mannosyltransferase subunit 3, regulatory)
- DPT (dermatopontin)
- ERC2-IT1 (ERC2 intronic transcript 1)
- HLF (HLF transcription factor, PAR bZIP family member)
- HLTF (helicase like transcription factor)
- HNRNPH3 (heterogeneous nuclear ribonucleoprotein H3)
- ITSN1 (intersectin 1)
- L1CAM (L1 cell adhesion molecule)
- LOX (lysyl oxidase)
- LSM14A (LSM14A mRNA processing body assembly factor)
- MARS1 (methionyl-tRNA synthetase 1)
- MNAT1 (MNAT1 component of CDK activating kinase)
- NR0B2 (nuclear receptor subfamily 0 group B member 2)
- PTK2B (protein tyrosine kinase 2 beta)
- SHC1 (SHC adaptor protein 1)
- SLC27A3 (solute carrier family 27 member 3)
- SYNE2 (spectrin repeat containing nuclear envelope protein 2)
- TGFBR2 (transforming growth factor beta receptor 2)
- TM4SF1 (transmembrane 4 L six family member 1)
- WASHC3 (WASH complex subunit 3)

Down-regulated or lower (16):
APRT, BAD, CFAP68, COPS8, DYNC1I1, ECD, HBB, HESX1, LPGAT1, LRRC15, NPM1, PPIB, PTPN13, STAT3, TOR1AIP1, UBE2L6

Gene set: CPC019 A375 6H-BRD-K58288048-10.0
